Organism: Homo sapiens
Source: Harmonizome dataset LINCS L1000 CMAP CRISPR Knockout Consensus Signatures
Set type: gene perturbation
Association: gene-gene associations by differential expression of gene A following perturbation of gene B
Measurement: gene expression by L1000 assay

Increased expression (250):
SERPINA1, POSTN, MMP1, ADIRF, IFI27, IFI44L, GCH1, GNAS, IFI6, ISG15, PLAAT3, PROS1, RPS27L, LUM, ISG20, GNG11, CXCL14, CTSK, CRISPLD2, TNFRSF10B, MX1, CXCL9, LAMB1, PLOD2, RGS4,
OAS3, MXRA5, HERPUD1, CDKN1A, CCL5, PXMP2, COL11A1, CCL4, COL1A1, ID1, IFI44, S100P, MT1M, KLF2, COL6A3, NNMT, MX2, TAP1, DKK1, OAS1, HSPB8, SLC19A2, ELF1, AIM2, CEL,
FKBP11, UBE2L6, CXCL13, PAM, HSPA1A, LGALS3BP, LHFPL2, CXCL10, TGFB1, S100A10, SLC39A14, IL6, PRNP, HERC5, IFIT1, TFF1, SAT1, PRSS23, COL5A2, TRIM22, CLEC2B, JMJD6, SLC20A1, ASPN, OAS2,
FN1, GAPDH, SLC38A1, CXCR4, SAMD4A, TMEM243, DCN, WASHC4, ADGRG2, TFPI2, SLC30A1, ARHGAP29, INHBA, PSMA7, LOX, MICAL2, TENT5A, SLC39A8, ASAP2, GPNMB, GADD45A, PARP12, TIMP3, COL6A2, IFIT3,
HS2ST1, CYFIP2, NT5E, TEX10, EVI2A, MATN2, AHR, PSCA, KRT7, ATP1B3, CCL19, HMOX1, SLC16A4, FHL2, SCUBE2, COMP, GLRX, RSAD2, MAP1LC3B, EMP1, HTRA1, DYNLL1, ZNF706, BTF3P11, LY6E,
MAFB, MXRA7, SMAD7, RBMS1, MMP11, PCNA, GPX7, SPARC, BTG3, SLC38A2, CXCL11, LY86, BAG2, IRF7, MBD1, OASL, ECM1, RGS16, LY96, COL1A2, CST1, NDUFB2, HLA-DPA1, PHF11, IPO13,
TIMP1, WARS1, PLXNC1, ARHGEF2, HOMER1, VCAN, COL10A1, HERC6, PLIN2, LRRC15, MT1F, PNN, KRR1, PSMB9, ALOX5, HAMP, SLC35G2, CCDC59, COPS8, CDKN2A, DUSP6, BCL2A1, COX6A1, KCNE4, LXN,
DMTF1, GNG5, SAMSN1, CHAC1, STXBP2, ITGBL1, RELB, EPS8, TNFAIP6, MAST4, GFPT2, PITX3, AKR1B1, THBS2, LARP6, BTG1, GLRX2, HGF, KANK1, MTUS1, WSB1, DDIT3, TCTA, TRIAP1, QPCT,
COL6A1, RSRC2, MLPH, PHYH, LRRFIP1, IFI35, RGS10, MCUB, IL1RAP, SP100, ESF1, ITPR3, PMAIP1, PTPRM, NRCAM, PLAT, TYMS, EIF4E2, TSPAN4, SECTM1, ADAMDEC1, OSBPL10, MFAP3L, GOLM1, ZNF423,
SYNE3, POU2AF1, NPY1R, PAX5, CCNA2, GULP1, POLR2D, OLFML3, PCDH9, BANP, OFD1, ACAA1, PFKP, ASS1, ATP5F1E, APOL1, MRPL18, EGR1, COCH, ANKRD28, DDRGK1, RHBDF2, SP110, FZD6, MYD88

Decreased expression (249):
SPRED2, OXA1L, LCN2, MCOLN1, CDH3, HCRT, CDC20, PDZK1IP1, NES, NUSAP1, FCER1A, SELENOP, FGFR3, RTN2, MAP7, DLGAP5, LRIG1, SYNGR3, IDH2, H2AX, CASP10, LTF, ALDH7A1, RBM3, PSTPIP2,
BCL11A, VTCN1, CD1E, GPSM2, PAK1, VWA5A, TMC5, GCLC, FABP7, SERPINB3, ACTG2, CDH1, GAL, NMU, CXCL5, ACSM3, OLFM4, SLC6A8, HLA-DQA1, WDR7, H1-0, RXRA, KIF1B, GSTA1, TAL1,
IRF6, MARCHF8, CCNF, SGMS1, DENND2B, TNIP1, TACC1, HMBS, HAUS4, PON2, CD59, SCGB1A1, SIRT3, PRC1, ALCAM, MYCL, ERBB4, DEPP1, RGCC, RAB11FIP1, AQP3, EEF1A2, CHEK2, UQCRC2, DHCR7,
ENPP2, MAP2K6, EIF5A, NDRG2, ATP6V1D, CLNS1A, PRDX2, XPO7, DCXR, TUBB4B, MEX3D, ALDH2, ZNF652, PTGS2, PDE2A, KIF4A, PBXIP1, RPS5, APEX1, PUF60, RSL1D1, TMCC2, GSTA4, PRG2, GUSBP3,
STAT3, ARID4A, CD1B, NCAPD2, FGFBP1, TUBB2A, PTPRZ1, H2AC25, KLHDC3, SLC27A2, SC5D, GPM6A, SLC4A1, RERE, ELN, PRKDC, NTS, EPAS1, PPP3CB, KLF1, ARMCX2, DLK1, SERPINB6, CDKN2C, SELENBP1,
TARBP1, LMNB2, RAD23B, HNRNPA0, LITAF, DCAF11, FAR2, TUBB3, PSRC1, DACH1, ZNF204P, TMEM168, TNFAIP2, NEFH, KIF20A, DCAF8, SPON1, CHKB, ZNF264, CLEC10A, EIF3D, CES1, GPR37, NPIPB3, TYRP1,
GCA, CD1C, AMPD3, PRPF19, SLC25A11, PXDN, TBL1XR1, EPB42, HMMR, SUPT16H, ZSCAN31, TRMT2B, CD36, DPAGT1, FOLR1, YWHAH, PIP, ANXA6, LMNB1, ASPH, NDC1, IL18, ZSCAN18, IMPDH2, ADD2,
TFAP2C, NFASC, CSTF2T, DHCR24, S100A7, CENPF, TK1, FEN1, FOXN3, RNF41, BLNK, NYNRIN, SLC37A4, XK, HIP1, CPOX, CHST1, SLC2A4RG, PEA15, NAGA, PDZD2, NFE2, RTN1, PBX3, NR3C1,
HYOU1, PEG10, RRM2, THYN1, TPM2, FABP6, SQSTM1, ATP10D, ALDH3B2, LIMA1, GMPR2, CDS1, HBD, CBX7, PRKAR2B, M6PR, HSD11B1, SIDT1, AZU1, UROD, SLC12A2, HMGB3, PHACTR4, CD1A, IMPA2,
AK4, ASH2L, EHHADH, ATP8B4, NCAPD3, ELOVL6, GATM, SEC24C, AURKB, JAG2, CDC42EP4, HILPDA, LBH, COL4A5, ANOS1, EIF3M, NUBPL, PRMT5, SERPINB4, CCNB2, DDOST, MIPEP, CLU, CLCN3

Gene set: NEXN
nexilin (F actin binding protein). This gene encodes a filamentous actin-binding protein that may function in cell adhesion and migration. Mutations in this gene have been associated with dilated cardiomyopathy, also known as CMD1CC. Alternatively spliced transcript variants have been described.[provided by RefSeq, Feb 2010] (NCBI Entrez Gene Database, 91624)
Link: https://ncbi.nlm.nih.gov/gene/91624
